Gene list: BRD-K25737009_-666_PC3_6.0_h_40.0_um
Species: Homo sapiens
Database: Harmonizome dataset LINCS L1000 CMAP Signatures of Differentially Expressed Genes for Small Molecules
Set type: small molecule perturbation
Association: gene-small molecule associations by differential expression of gene following small molecule perturbation
Measurement: gene expression by L1000 assay

Increased expression (150):
- 1060P11.3
- ATF4 (activating transcription factor 4)
- RRP12 (ribosomal RNA processing 12 homolog)
- PAPSS2 (3'-phosphoadenosine 5'-phosphosulfate synthase 2)
- MT1E (metallothionein 1E)
- CARS1 (cysteinyl-tRNA synthetase 1)
- PCK2 (phosphoenolpyruvate carboxykinase 2, mitochondrial)
- PTP4A1 (protein tyrosine phosphatase 4A1)
- SOD2 (superoxide dismutase 2)
- DDIT4 (DNA damage inducible transcript 4)
- KLHL24 (kelch like family member 24)
- H2BC8 (H2B clustered histone 8)
- GCLM (glutamate-cysteine ligase modifier subunit)
- BTG3 (BTG anti-proliferation factor 3)
- NUPR1 (nuclear protein 1, transcriptional regulator)
- GADD45A (growth arrest and DNA damage inducible alpha)
- GADD45B (growth arrest and DNA damage inducible beta)
- VEGFA (vascular endothelial growth factor A)
- CDC42BPA (CDC42 binding protein kinase alpha)
- RND1 (Rho family GTPase 1)
- SOCS2 (suppressor of cytokine signaling 2)
- ISG20 (interferon stimulated exonuclease gene 20)
- PAN2 (poly(A) specific ribonuclease subunit PAN2)
- DNAJB9 (DnaJ heat shock protein family (Hsp40) member B9)
- KRT81 (keratin 81)
- EPAS1 (endothelial PAS domain protein 1)
- BTG1 (BTG anti-proliferation factor 1)
- CTH (cystathionine gamma-lyase)
- CXCL5 (C-X-C motif chemokine ligand 5)
- SCYL3 (SCY1 like pseudokinase 3)
- SLC7A5 (solute carrier family 7 member 5)
- MT1G (metallothionein 1G)
- ODC1 (ornithine decarboxylase 1)
- SCG5 (secretogranin V)
- KLF9 (KLF transcription factor 9)
- IL6 (interleukin 6)
- ARID5B (AT-rich interaction domain 5B)
- SLC3A2 (solute carrier family 3 member 2)
- HSPA1A (heat shock protein family A (Hsp70) member 1A)
- DRC9 (dynein regulatory complex subunit 9)
- NFKBIA (NFKB inhibitor alpha)
- IFRD1 (interferon related developmental regulator 1)
- CXCL2 (C-X-C motif chemokine ligand 2)
- H2BC5 (H2B clustered histone 5)
- DNAJB1 (DnaJ heat shock protein family (Hsp40) member B1)
- DNAJB4 (DnaJ heat shock protein family (Hsp40) member B4)
- GTPBP2 (GTP binding protein 2)
- STC2 (stanniocalcin 2)
- TARS1 (threonyl-tRNA synthetase 1)
- GPM6B (glycoprotein M6B)
- NIT1 (nitrilase 1)
- IRF9 (interferon regulatory factor 9)
- HERPUD1 (homocysteine inducible ER protein with ubiquitin like domain 1)
- SIK3 (SIK family kinase 3)
- XBP1 (X-box binding protein 1)
- PRSS2 (serine protease 2)
- H2BC12 (H2B clustered histone 12)
- GFPT2 (glutamine--fructose-6-phosphate transaminase 2)
- TNFAIP3 (TNF alpha induced protein 3)
- KRT6B (keratin 6B)
- ASNS (asparagine synthetase (glutamine-hydrolyzing))
- MICALL1 (MICAL like 1)
- IER5 (immediate early response 5)
- DDX10 (DEAD-box helicase 10)
- PTGS2 (prostaglandin-endoperoxide synthase 2)
- RSRC2 (arginine and serine rich coiled-coil 2)
- IGHD (immunoglobulin heavy constant delta)
- TAF9 (TATA-box binding protein associated factor 9)
- CXCL3 (C-X-C motif chemokine ligand 3)
- BCL3 (BCL3 transcription coactivator)
- NAMPT (nicotinamide phosphoribosyltransferase)
- PLK2 (polo like kinase 2)
- CSGALNACT1 (chondroitin sulfate N-acetylgalactosaminyltransferase 1)
- AARS1 (alanyl-tRNA synthetase 1)
- ATF3 (activating transcription factor 3)
- H1-0 (H1.0 linker histone)
- TRIB3 (tribbles pseudokinase 3)
- ARG2 (arginase 2)
- TAF1D (TATA-box binding protein associated factor, RNA polymerase I subunit D)
- TICAM1 (TIR domain containing adaptor molecule 1)
- ABAT (4-aminobutyrate aminotransferase)
- DNAJC6 (DnaJ heat shock protein family (Hsp40) member C6)
- JUN (Jun proto-oncogene, AP-1 transcription factor subunit)
- PIK3CD (phosphatidylinositol-4,5-bisphosphate 3-kinase catalytic subunit delta)
- DUSP1 (dual specificity phosphatase 1)
- HSPH1 (heat shock protein family H (Hsp110) member 1)
- CXCL1 (C-X-C motif chemokine ligand 1)
- HSPA6 (heat shock protein family A (Hsp70) member 6)
- PELI1 (pellino E3 ubiquitin protein ligase 1)
- MT1F (metallothionein 1F)
- HMOX1 (heme oxygenase 1)
- AKR1B10 (aldo-keto reductase family 1 member B10)
- UPP1 (uridine phosphorylase 1)
- DDIT3 (DNA damage inducible transcript 3)
- MYC (MYC proto-oncogene, bHLH transcription factor)
- RELB (RELB proto-oncogene, NF-kB subunit)
- GARS1 (glycyl-tRNA synthetase 1)
- MAP1LC3B (microtubule associated protein 1 light chain 3 beta)
- H2AC6 (H2A clustered histone 6)
- VTCN1 (V-set domain containing T cell activation inhibitor 1)
- TRIB1 (tribbles pseudokinase 1)
- SOX4 (SRY-box transcription factor 4)
- CDKN1A (cyclin dependent kinase inhibitor 1A)
- NRIP1 (nuclear receptor interacting protein 1)
- H1-2 (H1.2 linker histone, cluster member)
- SLC7A11 (solute carrier family 7 member 11)
- DUSP5 (dual specificity phosphatase 5)
- RAB29 (RAB29, member RAS oncogene family)
- LARP6 (La ribonucleoprotein 6, translational regulator)
- RIPK2 (receptor interacting serine/threonine kinase 2)
- KAT6B (lysine acetyltransferase 6B)
- MMP1 (matrix metallopeptidase 1)
- SLC12A2 (solute carrier family 12 member 2)
- PHLDA1 (pleckstrin homology like domain family A member 1)
- KLF6 (KLF transcription factor 6)
- SAT1 (spermidine/spermine N1-acetyltransferase 1)
- ACBD3 (acyl-CoA binding domain containing 3)
- ABCG2 (ATP binding cassette subfamily G member 2 (JR blood group))
- RBM47 (RNA binding motif protein 47)
- ICAM1 (intercellular adhesion molecule 1)
- MT1M (metallothionein 1M)
- SARS1 (seryl-tRNA synthetase 1)
- PNRC1 (proline rich nuclear receptor coactivator 1)
- KLF2 (KLF transcription factor 2)
- ZFP36L2 (ZFP36 like 2 zinc finger CCCH-type)
- MAL (mal, T cell differentiation protein (MAL blood group))
- CEBPG (CCAAT enhancer binding protein gamma)
- MCL1 (MCL1 apoptosis regulator, BCL2 family member)
- ARMCX1 (armadillo repeat containing X-linked 1)
- CXCL8 (C-X-C motif chemokine ligand 8)
- CLGN (calmegin)
- TFE3 (transcription factor binding to IGHM enhancer 3)
- RBKS (ribokinase)
- PMAIP1 (phorbol-12-myristate-13-acetate-induced protein 1)
- SRRM2 (serine/arginine repetitive matrix 2)
- PLPP3 (phospholipid phosphatase 3)
- LPAR2 (lysophosphatidic acid receptor 2)
- CHIC2 (cysteine rich hydrophobic domain 2)
- CCNL1 (cyclin L1)
- YARS1 (tyrosyl-tRNA synthetase 1)
- NFIL3 (nuclear factor, interleukin 3 regulated)
- ZFP36 (ZFP36 zinc finger CCCH-type)
- ARHGEF2 (Rho/Rac guanine nucleotide exchange factor 2)
- BHLHE41 (basic helix-loop-helix family member e41)
- FOSL2 (FOS like 2, AP-1 transcription factor subunit)
- PPP1R15A (protein phosphatase 1 regulatory subunit 15A)
- SLC38A1 (solute carrier family 38 member 1)
- JUNB (JunB proto-oncogene, AP-1 transcription factor subunit)
- DYRK3 (dual specificity tyrosine phosphorylation regulated kinase 3)
- MXI1 (MAX interactor 1, dimerization protein)

Decreased expression (99):
ABHD2 ACSL1 ACTC1 ADRB2 AHNAK2 ALCAM APMAP ARL5A ARL6IP5 ATP1A1 B3GNT1 BLCAP BNIP3L BZW1 CALD1 CALM1 CALU CAMK2N1 CAV2 CCL8 CCNA2 CCND1 CCNE2 CCNF CCT2
CD164 CD46 CD99 CDC25A CDCA4 CDK1 CEACAM5 CFH CST7 CTSA CTSH CXCL11 DAG1 DES DICER1 DKK3 DLG5 DPYSL3 DSCC1 EID1 ENO1 ENPP4 FAM3C FXYD3 GALNT11
GLUL GNPTAB GNS GZMA HAT1 HOXA10 IARS2 IDO1 KANK2 KCNMA1 KRT1 KRT19 LAMA3 LAPTM4B LIPA MAPKAPK3 MCAM MCM6 MYH11 NID1 NPTN NRN1 OLFM1 PCOLCE2 PEG10
PGK1 PLBD1 PLN POLR2L PRDX1 PTP4A2 RCN2 RNF130 RPA1 RRM1 RRM2 SCD SCNN1A SDC2 SKP2 SLC16A3 SORD SPTSSA STOM TFRC TGM2 TLCD3A TMPO TSPAN12
